Set: AKT1_knockdown_135_GSE31534
Species: Homo sapiens
Database: Enrichr library Kinase Perturbations from GEO
Study: GSE31534
Set type: genes differentially expressed after knockdown, knockout, mutation or overexpression of the named gene
Resource: http://www.ncbi.nlm.nih.gov/geo/

Up-regulated or higher (300):
TSPAN16 MYO10 SKAP2 MYO7B LOC100287808 CLDN10-AS1 SH3GL1P1 SEC24D LOC100499489 HOXA3 UBE2D1 ANGPTL8 BCAS4 ZDHHC20 SNUPN FRMD4A CCDC120 AASDH SLC15A4 FBXL12 KMT5C BMPR1B CNN1 MUC4 AQP6
KIF2B OTULIN GARIN5B ZNF680 H1-7 ING2 NFX1 BMP3 CIMIP2B DYNLT2B ATP4B LINC01107 TMEM238 MAP3K13 HIRIP3 POMT2 KCNN1 SFI1 ENTPD5 C5orf63 FAM222A-AS1 UPK3A TRIO DCK LINC00880
PDE7A SULT1E1 USP16 KCNT1 CD300A IWS1 KRT19 FIRRM CHD9 CSE1L LFNG DACH1 FOXN1 SYTL3 ZNF200 PAX8-AS1 SLC52A3 ZNF837 RPS19 PNMA3 GCSAML DIS3L2 DLL3 IRX1 TENT4A
UHRF2 LINC01091 TSSK1B NAA20 BSPRY SNHG10 SLC60A2 CAPN9 OR2F1 SYNC GUSBP3 IKBIP ATP6V1D MFAP1 CHKB-DT CNOT10 MYO9A GPANK1 ELANE NPCDR1 GLS2 HAUS1 ASIC2 KCNH4 C6orf62
PRR11 IL17RE WNK2 CCDC152 TRAM1 LRRFIP2 POF1B MED4 MIR570HG LINC01348 CIP2A APOC4 RPS21 MTG2 FRS3 CABP1 KLHL5 PIGC EXOSC1 IBTK PIGF C11orf58 LOC101927365 DDX50 YY1AP1
H1-1 CEP83-DT LINC00528 NDUFAF8 IGLL1 XYLT2 SSBP3-AS1 NUP188 OTUD7A LOC441086 USP4 CACNG8 METAP1D CST1 SLC5A2 SOAT1 SLC18A2 GEMIN7 TWSG1 CIMIP1 TBX5 EDN3 WDR89 CROCCP3 N4BP1
C8orf74 HAS2 COG4 HOXA1 POLD3 CUTC EPHB6 FCAR COPS5 WDR97 ZNF771 EFCAB14 SPATA31E1 LOC101928651 PHF24 DBIL5P2 HDAC8 ADNP2 MAP4K1 DNAAF11 LOC90834 SUGP2 TTC23L SOCS1 DRC2
PTPRS SLC2A11 TAL1 CLECL1 SGO1 IPPK PPP3CB LOC646522 SNX6 MTRES1 RMC1 KHDC3L HRC LOC101928694 PRKXP1 PJA1 SNRPA1 NAPEPLD NANP RCVRN RNF4 GRIN1 DYNC2I1 LPIN3 EFNA2
FASTK LOC100996654 COG1 BPY2 GZF1 PPM1D KAT6B CACNB2 RAB23 KATNAL2 LOC101928663 WNT5B WTAP TREH MYH13 ZNF493 GSAP GZMM KMT2C LOC100049716 MEG3 AP4B1 HAPLN2 TMEM25 SLC15A3
GIPR CYP2A13 HOXD3 OSR1 LOC100289333 SLC14A1 IDO2 GPX2 LOC286382 FAM227B PRRC1 GFRA4 LOC729164 ASMTL-AS1 NOTCH1 UBE2I MERTK LOC221272 DIP2A RAB29 ZNF586 CDH23 ZBP1 RPS27A HIF1A
RPS4X SNRK CASC2 ZNF44 FMO9P DCX IQCK RPP38 GSPT1 KLHDC9 HMX2 RAC2 GRK4 TTC4 LOC100507534 TMED10 DDIAS ZNF775 KXD1 SERPINB13 UNC13D ALDH5A1 AZIN1 GALNT1 LRCH3
CUL3 SPAG11B ABCE1 LINC00311 DCP1A NUMBL B3GAT2 FMN2 AXIN2 CIBAR1 TACSTD2 SNX4 PRPF18 ARHGAP27 LOC100505555 MECOM ARHGAP18 CABCOCO1 TRIM24 DRC10 SPINK1 PDPK1 REDIC1 MUC20 LOC101928167

Down-regulated or lower (300):
ACO2 ACSBG1 ACSBG2 ACSL6 ACTN2 ADAMTS17 ADCY5 ADGRF4 ADGRG3 ADH1B ALB ALDOAP2 ALOXE3 ALS2CL AOC4P AQP4 AQP5 ARHGEF12 ATP11C ATP6V0D2 B3GALT2 B3GAT1-DT BCAR4 BFSP2-AS1 BHMT
BOLL BTBD18 C1QB C1QTNF7 C21orf91-OT1 C6orf58 C8orf34 CCDC171 CCDC54 CCDC85C CCDC88C CCL22 CCNT2-AS1 CCR1 CD36 CDC14C CFAP107 CFAP221 CFAP43 CFAP57 CFAP92 CHST1 CLNK CLSTN2 CNTNAP5
COL11A1 COL14A1 COL1A2 COL4A3 COMMD7 COX14 CR1 CRISP2 CRLF2 CRTAM CTIF CTTNBP2 CXCL10 CXorf58 CYB5D2 CYP24A1 CYP2J2 CYSLTR1 DCC DDX4 DEUP1 DGKB DHRS9 DKFZP451A211 DNAJB13
DRD5 EIF2B2 ENPP1 EPB41L5 EQTN ERICH3 ERLEC1 F11 F7 FAH FAM149A FAM87A FATE1 FBXW8 FCRL2 FCRL3 FCRL5 FLJ30901 FLJ35816 FUT4 GABRD GALNT14 GALNT18 GAPT GARIN2
GGT1 GM2A GNAT3 GNRHR GOLM2 GPD1L GPLD1 GPR180 GPRASP3 GREB1L GSDMC GUCY1A2 H2AC15 HAND1 HAP1 HECW1-IT1 HERC2P7 HGF HLF HMGCS2 HOPX HPSE2 HTR1B HTR2A HYKK
IFT27 IGFBP1 IGL IL17A IL23R IQCJ-SCHIP1-AS1 JCAD KCNV1 KCTD4 KIF26B KLHL1 KRT17 KRT72 KRT75 KSR1 L3MBTL4 LAMC3 LCK LILRA2 LILRA4 LINC00382 LINC00424 LINC00689 LINC00929 LINC00942
LINC01267 LLGL1 LMO7DN LOC100132078 LOC100286895 LOC100288238 LOC100506354 LOC100507389 LOC100507397 LOC101927851 LOC101928273 LOC101928519 LOC101928551 LOC149351 LOC158402 LOC284240 LOC285043 LOC340340 LOC400794 LOC401312 LOC439933 LOC440117 LOC441204 LOC729324 LOC731424
LRRC4 LRRC77P MALRD1 MARCHF3 MDS2 MEP1B MFAP3L MGC2889 MICOS13 MIR124-2HG MISFA MMP28 MOBP MTF2 MUC7 MYO15B MYRF-AS1 NDST2 NMRK1 NNT NUP210L OPRPN OR7D2 P2RX2 PAMR1
PANTR1 PAPPA2 PARD6B PAX2 PAX6 PCA3 PCDH19 PCDHGB6 PDC PDIA6 PF4V1 PFKP PGAP3 PGK1 PIH2 POLR1HASP POM121L9P POTEKP PREX2 PRMT5-AS1 PRO1082 PROM2 PRR9 PRRC2B PSG1
PTK6 PTPN18 PTRHD1 RAB2A RBM24 RBM46 RBMS2 RHO RIMKLA RORA RPL8 RPP25L RPS4Y1 RTL9 S100A12 SCAND1 SDHD SGCD SIM1 SIX3 SLC12A3 SLC1A2 SLC25A3P1 SLC26A7 SLC28A3
SLC39A3 SLC41A3 SLC9B1 SNAP91 SNHG4 SOX17 SRC STAMBP STAP1 STARD3NL STARD7-AS1 STMP1 STS SYCE1 SYCP3 TAS1R1 TBC1D5 TBX22 TBX4 TCAM1P TDRD9 TEKT1 THSD7A TIMMDC1 TMC1
TMC5 TMEM132B TMEM177 TMEM232 TMEM26 TMOD1 TRAV8-3 TSGA10IP TSGA13 TSHR TSNAX TTLL2 TXNRD2 TYR ULK2 UQCRQ VSTM2A-OT1 ZAR1 ZKSCAN3 ZMAT1 ZNF252P-AS1 ZNF355P ZNF543 ZNF546 ZNF814
